Organism: Homo sapiens
Source: Harmonizome dataset LINCS L1000 CMAP Signatures of Differentially Expressed Genes for Small Molecules
Set type: small molecule perturbation
Association: gene-small molecule associations by differential expression of gene following small molecule perturbation
Measurement: gene expression by L1000 assay

Increased expression (133):
1060P11.3 ABCG2 ACKR3 ADM AGAP1 ANXA1 ARC ASNS ATF3 ATF4 BAALC BAG3 BAMBI BCAT1 BHLHE40 BNIP3 BNIP3L BTG1 BTG3 CA2 CAV1 CCNL1 CD38 CD55 CEBPB
CEP15 CHI3L1 CHN1 CLDN7 COL9A2 COXFA4L2 CSRP1 CTH CXCL3 CXCL8 DDIT3 DDIT4 DNAJB1 DUSP1 DUSP2 DUSP5 EGFR EGLN3 EGR1 EIF1 ENO2 EPAS1 GBP2 GRB7 H1-0
HAPLN1 HERPUD1 HILPDA HK2 HLA-DQA1 HLA-DQB1 HMGA1 HMOX1 HSP90AA1 HSPA1A HSPA6 HSPA9 HSPD1 HSPH1 IDH2 IER5 IFRD1 IGL ISG20 ITM2A JUN KDM3A KLF4 KLHL21 KLHL24
LGALS8 LOC100505650 MAN1A1 MAP1LC3B MAPKAPK5 MARCHF6 ME1 MEF2A MMP1 MMP3 MSX1 MXI1 NDRG1 NEAT1 NFIL3 NGRN NPC1 NRIP1 NT5E NUPR1 OGA OGT OSBPL1A PCDH9 PDGFRA
PELI1 PKD1P1 PMAIP1 PPP1R15A PTEN RALA RALGDS RB1CC1 RGS16 RGS2 RHOB RIOK3 RNMT S100A8 S100A9 S100P SCD SCN3A SERTAD2 SIK1 SLC2A1 SLC2A3 SLC38A1 SLC6A8 TNFAIP3
TSC22D3 UCP2 UPP1 USP3 VEGFA XBP1 ZFP36 ZNF292

Decreased expression (89):
NAT1, CCNF, PRSS23, PRPF4, MAGED1, SLC35E3, IGFBP7, THBS1, TRAPPC4, AURKA, ZNF185, PCP4, NR2F2, ZBTB18, HOXA10, SEPHS1, ARMCX2, FZD7, CCR7, PSPH, ECI2, TBC1D16, POLG2, SUV39H1, KCNE4,
H4C3, COG2, PLXNC1, ABCD3, MGAT2, PIGC, MTMR1, FUCA1, ZCCHC24, KCNN2, FZD2, ARL3, TGFBR2, COASY, INPP5A, NPY1R, CBR3, SEC23A, CD59, SFRP1, KLHL9, VCAN, TYRP1, CPVL, GALNT2,
POLR2L, DKK1, RRAGA, TNS3, CHCHD7, TACSTD2, PDGFC, PDZK1, CNDP2, WBP1L, FEN1, CYP4B1, FBXO9, EED, EDN1, PBX1, CTSC, LAMC1, MGP, WWTR1, TNFSF10, TESC, CPB1, CETN2, GCA,
F2R, SPARC, PCTP, CTSH, NOTCH2, AUTS2, RRS1, FARP1, CXCL14, CYFIP2, ANAPC13, ZNF652, CYB5A, FBLN1

Gene set: BRD-A72180425_K784-3188_HA1E_6.0_h_10.0_um
